Nasal Rig-I Ligand Slr14 GSE107898 1
Homo sapiens, Enrichr library RNAseq Automatic GEO Signatures Human

Study: GSE107898
Set type: genes differentially expressed between conditions of a GEO RNA-seq study

Up-regulated or higher (250):
AC004231.7, ACAT2, ACLY, ACP7, ADAMTS1, ADRB2, AGR2, AKR1B10, AKR1C1, ALDH1A3, ANGPTL4, APOL1, APOL2, APOL6, ATF3, BAG3, BATF2, BHLHE40, C1orf74, C6orf15, CCL20, CCL5, CCND3, CDC6, CDSN,
CEACAM1, CFB, CH25H, CHORDC1, CKS2, CLDN4, CMPK2, CORO1A, CRYAB, CX3CL1, CXCL1, CXCL10, CXCL11, CXCL8, CXCL9, CYP26B1, CYP51A1, DDX60, DDX60L, DHX58, DNAJA1, DNAJA4, DNAJB1, DNAJB4, DNAJC3,
DTX3L, DUSP1, EDN1, EIF2AK2, EMP1, ENC1, ETV3, FASN, FDFT1, FDPS, FGFBP1, FKBP4, FOSL1, GBP1, GBP5, GCLC, GCLM, GLRX, GPRC5A, GRAMD2B, GRK5, HAS3, HCAR2, HCAR3, HELZ2,
HERC5, HERC6, HERPUD1, HMGCR, HMGCS1, HMOX1, HSH2D, HSP90AA1, HSP90AB1, HSP90B1, HSPA1A, HSPA1B, HSPA4L, HSPA6, HSPA8, HSPB8, HSPH1, IDI1, IDO1, IFI27, IFI35, IFI44, IFI44L, IFI6, IFIH1,
IFIT1, IFIT2, IFIT3, IFIT5, IFITM1, IFITM3, IFNL1, IFNL2, IFNL3, IGFBP6, IL36G, IL36RN, IL7R, ILF2, INHBA, INSIG1, IRAK2, IRF1, IRF6, IRF7, IRF9, ISG15, ISG20, ITGA2, IVL,
JUN, KRT34, KRT75, LAP3, LDLR, LIPG, LMCD1, LPIN1, LRP8, MAP2K3, MARCKSL1, MLKL, MOB3B, MSMO1, MVD, MX1, MX2, NAV1, NAV3, NET1, NEURL3, NFKBIA, NFKBIZ, NOCT, NQO1,
NSDHL, NT5E, OAS1, OAS2, OAS3, OASL, OSGIN1, OVOL1, PARP12, PARP14, PARP9, PCDH7, PCSK9, PDIA4, PDZD2, PLA2G3, PLA2G4E, PLAUR, PLEK2, PLEKHA4, PMAIP1, PML, PNP, PODXL, PPARD,
PPIF, PRDM1, PRICKLE2, PRR15, PRR5L, PSME4, PTGER4, PTGS2, PTPRE, RAET1L, RAPGEF2, RGS2, RIGI, RNF122, RP11-443P15.2, RP11-820K3.2, RRAD, RSAD2, S1PR3, SAMD9, SAMD9L, SAMHD1, SDF2L1, SEC24D, SEMA7A,
SERPINB2, SFN, SLC25A25, SLC6A6, SMTN, SOD2, SOX9, SP110, SP6, SPANXN5, SQLE, SRXN1, STARD5, STAT1, STIP1, TAP1, TCP1, TDRD7, TENT5A, THBS1, THEMIS2, TICAM1, TM4SF1, TMCC3, TMEM50B,
TNFAIP3, TNFSF10, TNFSF18, TRANK1, TRIM14, TRIM16, TRIM16L, TRIM21, TRIM5, TRIM69, TRPV3, TUBB3, TXNRD1, UBC, UGDH, USP18, VEGFC, XAF1, ZBED2, ZC3HAV1, ZFAND2A, ZFP36, ZNF165, ZNFX1, ZSCAN12P1

Down-regulated or lower (250):
KLF11 PKD1 SP4 AHR GPX8 PDPR TMEM80 NOTCH3 TBL1X DMGDH COL21A1 IGFBP4 PCF11 ELF3 PITPNM3 SLC38A10 PGPEP1 SH3BP2 ISCU CLGN CLIP4 PTP4A3 CRNN XPC ATF7IP
KCNJ5 SPOCD1 CBX4 MOCOS TADA3 TPBG EVC EXOSC6 LYPD6B IZUMO1 SLC2A4RG ZBED3 C22orf46P TNFRSF9 NANOS1 SLC35E2B SLC16A5 TEF ZNF862 TP53INP1 DIXDC1 NTNG1 FUT1 PHLDB1 PECR
CEBPG LARP6 UNC5B CAPN5 KLHDC8B OR2A9P SLC1A4 FAM220A HES6 SNN MKNK2 EDA2R ZNF213 FAABTP NUTM2D PSPH HS1BP3 DST NR1D2 SOX7 AIFM2 CHAC1 GLI3 CAVIN3 ADCK2
FANCE HEY1 DBP SCN9A MKX KIF21B TSTD2 TRPM7 TRMT9B ZNF84 RBCK1 AREG TNRC18 SOX12 PRR16 SMG1P7 JADE2 TAFA2 SLC2A10 LGALS7 GATA6 NHLH2 FIBIN TUBE1 FOXQ1
RAD23A FGFR2 ORAI3 GOLGA8N TLN2 EEIG1 CPT1B SLC7A5 PEG10 VEGFA FHL2 PLIN2 TSC22D3 MICALL1 DNAL4 MARCHF10 KLF9 AMDHD2 CH17-5A7.1 MYH3 SLC16A13 GPCPD1 SLC35E2A FLRT1 ERICH2
SLITRK6 PLEKHH3 VASN AKAP6 RNF145 STC2 PLIN4 RPLP0P2 SYTL1 REEP4 JAG1 PAPPA2 ECM2 GPT2 AKNA SIRT5 CRACDL ESPL1 SDC3 NPIPA1 ANGEL2 TIGD2 PCDHAC2 CEP120 SYNE3
RAB32 SYBU SPIRE1 KCTD15 HMGB2 NEURL1B TXNIP NPIPP1 PXK CCDC51 SYNE1 C22orf23 INPP5D NAV2 RP11-495P10.9 ALPK1 GDF15 APMAP TMEM250 FKBP9P1 TGFB2 PABPC1L IER5L ST8SIA6 PLEKHF1
DUSP8 MAP1LC3B DGKD RNF20 PTPDC1 DDB2 MYLK SPECC1L-ADORA2A CCDC92 ADM2 OSBPL6 CBX7 PPARGC1A CYP1B1 TP53 NBR2 RNF187 TRIB3 DDR2 WDSUB1 SLC29A4 FOXA2 SLC16A4 CMKLR2 MAT2A
NTN4 H6PD CFAP44 BCDIN3D ZFP90 MMP28 LOXL1 IRX2 MR1 POLH LPIN2 TNRC6C CORO2A SLC1A5 INKA2 BCAN DIRC3 HMGCL MORN4 ST6GALNAC3 ID1 SPNS2 JDP2 SNX24 BEST1
CDC25B ZNF827 C1RL NPIPA7 TMEM140 ARK2C SH3BGR DGAT2 SOX6 ULBP1 UST SLIT3 CLMB PER3 ST6GAL1 KRT86 SACK1E ZNF703 EPS8 PKD1P1 PSAT1 GSE1 SH3RF3 AP3M2 PPP1R3C
